# CPC006 RMGI 6H-ct-200783-10.0

Organism: Homo sapiens
Source: Enrichr library LINCS L1000 Chem Pert
Set type: genes differentially expressed after treatment with a drug or compound
Resource: https://clue.io/

Up-regulated or higher (84):
- AMT (aminomethyltransferase)
- CHD5 (chromodomain helicase DNA binding protein 5)
- CCNA1 (cyclin A1)
- ECPAS (Ecm29 proteasome adaptor and scaffold)
- PREPL (prolyl endopeptidase like)
- FAM53B (family with sequence similarity 53 member B)
- MPP3 (MAGUK p55 scaffold protein 3)
- IGF2R (insulin like growth factor 2 receptor)
- ID4 (inhibitor of DNA binding 4)
- VCL (vinculin)
- HADHA (hydroxyacyl-CoA dehydrogenase trifunctional multienzyme complex subunit alpha)
- KAT8 (lysine acetyltransferase 8)
- ARID1A (AT-rich interaction domain 1A)
- NPFFR1 (neuropeptide FF receptor 1)
- AMPH (amphiphysin)
- ABCC8 (ATP binding cassette subfamily C member 8)
- ACOT9 (acyl-CoA thioesterase 9)
- CMAS (cytidine monophosphate N-acetylneuraminic acid synthetase)
- OLFML2B (olfactomedin like 2B)
- STX1A (syntaxin 1A)
- NR3C2 (nuclear receptor subfamily 3 group C member 2)
- APLNR (apelin receptor)
- ALDH6A1 (aldehyde dehydrogenase 6 family member A1)
- CLEC1B (C-type lectin domain family 1 member B)
- ABCC6 (ATP binding cassette subfamily C member 6)
- AAK1 (AP2 associated kinase 1)
- CDC42BPA (CDC42 binding protein kinase alpha)
- SNTB2 (syntrophin beta 2)
- ANK1 (ankyrin 1)
- RPIA (ribose 5-phosphate isomerase A)
- ITGB4 (integrin subunit beta 4)
- POLD4 (DNA polymerase delta 4, accessory subunit)
- KDSR (3-ketodihydrosphingosine reductase)
- ASPH (aspartate beta-hydroxylase)
- CCNL2 (cyclin L2)
- UBE2C (ubiquitin conjugating enzyme E2 C)
- LOXL1 (lysyl oxidase like 1)
- BMAL1 (basic helix-loop-helix ARNT like 1)
- PVR (PVR cell adhesion molecule)
- PTK2B (protein tyrosine kinase 2 beta)
- ULK2 (unc-51 like autophagy activating kinase 2)
- PTMA (prothymosin alpha)
- HLF (HLF transcription factor, PAR bZIP family member)
- RNF34 (ring finger protein 34)
- DCUN1D4 (defective in cullin neddylation 1 domain containing 4)
- CASP1 (caspase 1)
- CD40 (CD40 molecule)
- MAPK14 (mitogen-activated protein kinase 14)
- YRDC (yrdC N6-threonylcarbamoyltransferase domain containing)
- FASTKD1 (FASTK mitochondrial RNA regulator 1)
- CDC14B (cell division cycle 14B)
- PLEKHH3 (pleckstrin homology, MyTH4 and FERM domain containing H3)
- SPICE1 (spindle and centriole associated protein 1)
- FRMPD1 (FERM and PDZ domain containing 1)
- AMZ2 (archaelysin family metallopeptidase 2)
- NR0B1 (nuclear receptor subfamily 0 group B member 1)
- CCDC144A (coiled-coil domain containing 144A)
- ALDOA (aldolase, fructose-bisphosphate A)
- CRTC3 (CREB regulated transcription coactivator 3)
- NR2E3 (nuclear receptor subfamily 2 group E member 3)
- TIMELESS (timeless circadian regulator)
- IL27RA (interleukin 27 receptor subunit alpha)
- HLTF (helicase like transcription factor)
- IGHM (immunoglobulin heavy constant mu)
- KDM4C (lysine demethylase 4C)
- PHGDH (phosphoglycerate dehydrogenase)
- CRY2 (cryptochrome circadian regulator 2)
- DNTTIP2 (deoxynucleotidyltransferase terminal interacting protein 2)
- ATP8B2 (ATPase phospholipid transporting 8B2)
- NR3C1 (nuclear receptor subfamily 3 group C member 1)
- C5 (complement C5)
- NR0B2 (nuclear receptor subfamily 0 group B member 2)
- PLS1 (plastin 1)
- ADAP1 (ArfGAP with dual PH domains 1)
- AGRN (agrin)
- ITPK1 (inositol-tetrakisphosphate 1-kinase)
- ABCC3 (ATP binding cassette subfamily C member 3)
- LSM14A (LSM14A mRNA processing body assembly factor)
- ATP2B3 (ATPase plasma membrane Ca2+ transporting 3)
- EIF4B (eukaryotic translation initiation factor 4B)
- CAB39 (calcium binding protein 39)
- LAMP2 (lysosome associated membrane protein 2)
- ADCK2 (aarF domain containing kinase 2)
- KRTAP9-9 (keratin associated protein 9-9)

Down-regulated or lower (55):
ARHGAP22, CDC14B, KCNJ12, AOC2, ZNF821, PPFIBP2, TMEM230, CDK10, HDAC6, HEATR1, CLPP, RAC2, COPS8, PGRMC1, CACYBP, GLP2R, ADRB2, RAB31, HRC, ENPP1, ARHGAP19, CNOT4, PAFAH1B3, APMAP, CDK2,
TALDO1, ZNF83, TLE6, GABRB3, ANO10, ATXN7L1, TANC2, DNAJC9, SPEN, ACTB, BMP10, ADAMTS9, COPS7B, RAI14, PHKB, SKIC2, CALU, ANXA11, RTN2, PPP2R3C, CEP72, HLA-DRA, PIGB, FBXW10B, ATG9A,
PPP2R5D, GMNN, ATXN10, CREBL2, CA4
